KRTAP13-4
Homo sapiens, CM4AI KOLF21J CRISPRi Gene Perturbation Atlas, Harmonizome

Up-regulated genes (258):
A1CF ABCA4 ACOT8 ACOXL ACSS1 ACY3 ADCY7 ADM5 ADPRHL1 AGTR1 AHNAK2 AHSG AKAP3 ALDH8A1 ALX3 ANKRD35 ANKRD37 ARL13B ARNT ASB1 ATP9B AZGP1 B3GNT4 BAHCC1 BARX2
BECN1 BLOC1S3 BMX C15orf62 C1orf116 C20orf204 C3orf49 C6 C7orf78 C8orf48 CABCOCO1 CAPN3 CARD6 CCNI2 CD209 CD274 CD53 CDK5RAP1 CER1 CES3 CHADL CHRNB3 CHST5 CKMT2 CLRN1
CLTB CNDP1 COL17A1 CPHXL CRTAM CRYAB CRYBA1 CTAGE15 CYP2E1 CYP2F1 DAO DDX56 DHRS2 DHRS9 DMBX1 DMRTA1 DNAAF1 DNAJC12 DNAJC24 DND1 DUSP1 EDN3 ELOA2 EPN3 EPS15
ERFE ERFL F2RL2 FAIM2 FAM216B FGD1 FGF8 FGF9 FGFBP2 FIGNL1 FLI1 FNDC8 FOLR3 FOXP2 FOXR1 FSHR G0S2 GABRA1 GABRA5 GATA1 GBA3 GDF7 GDNF GLG1 GLRA3
GMNC GNG5B GOLGA8T GPR26 GPRC6A GRM1 GTF2A2 H2BC26 H3C4 HPX IFT70A IL16 IL17C INSM2 IQCF1 IRAG2 IRF7 ISCA2 JADE2 KCTD16 KIF4B KISS1R KLHDC1 KLHL35 KLRF2
LCA5 LCP2 LIG3 LMNTD1 LMOD3 LOC112694756 LOC122539214 LOC124900192 LRRC4C LTB4R2 LVRN LY6S LYPD5 MAL MBLAC1 MPPED1 MSANTD1 MYBL1 MYL11 MYRIP NACA2 NAE1 NAGS NEMP1 NEU4
NLK NOTO NOVA1 NPHS1 NPIPB8 NSMCE2 OAZ3 OPN1SW OR2AG1 OR4E2 OR56A1 ORM2 OSGEPL1 OXSM PADI6 PAPOLB PAX5 PCDHA2 PCDHGA4 PCDHGB6 PGA5 PGM5 PINLYP PIWIL3 PLA2G12B
PLCD4 PLEK POPDC2 POTEJ PRDM1 PRDM16 PRDM6 PRPF3 PRPH PSMD10 PTGER2 PTGES3L PTPRH PTPRN2 QSOX2 RAD51AP2 RASL11B RCN2 RIMBP2 RLBP1 RNF207 RRBP1 SAPCD1 SCD5 SCGB1A1
SCIN SEPHS2 SERPINA5 SFRP5 SLC22A25 SLC25A25 SLC25A41 SLC5A8 SLC6A3 SOWAHD SPAG6 SPINK1 SPINK6 SPOCK2 ST6GALNAC1 STAP1 STMN4 STRBP STX11 TAS1R2 TATDN2 TECRL TERT TEX53 TFPI
TGM1 TMC3 TMED3 TMEM131L TMEM132D TMEM184A TMEM196 TOMM20L TRIM26 TROAP TSPAN1 TSPAN32 TSPAN7 TSSK4 TTLL10 TWIST2 UBL3 UPB1 UPK3B UTS2 VEGFD VPS18 WFDC10B WNT3A WNT4
XCR1 XYLT1 ZCCHC4 ZNF138 ZNF324B ZNF385D ZNF534 ZNF596
